# CPC001 PC3 24H-dapt-10.0

Organism: Homo sapiens
Source: Enrichr library LINCS L1000 Chem Pert
Set type: genes differentially expressed after treatment with a drug or compound
Resource: https://clue.io/

Down-regulated or lower (2):
ZNF821, ZNF83
